Organism: Mus musculus
Source: Enrichr library Drug Perturbations from GEO
Set type: genes differentially expressed after treatment with a drug or compound
Resource: http://www.ncbi.nlm.nih.gov/geo/

Up-regulated or higher (268):
Zfp180 Cxcl2 AU015263 Ngp Fcgr4 Clec4e Ggt1 Adam8 Mettl18 Sp3 Slc2a6 Cry1 Nlrp4g Nlrp12 S100a8 Ahsg Cd300ld Rab3b Chordc1 Tstd2 Mctp2 Cnmd Arg2 Fgl1 Zfp326
Kcnn3 2810037O22Rik Camp Igsf6 Lama1 Pierce1 Adrb2 A430106A12Rik Fyb1 Lmnb1 Zfp953 Krtap13-22 Saa3 Slfn1 Trem1 Hspe1 AU016916 Pth2 Il1rn Pram1 Hspa2 Cxcr2 LOC73899 Serpinh1 Alb
Arhgap9 Tlr6 Slfn4 Fga Gm7536 F2 Hspb1 Rasd1 Vsig10l St13 Padi4 Wfdc17 6030422H21Rik Serpina1c Grin3b Treml6 Nfe2 Cacybp 1600010M07Rik BC100530 Foxb2 Smoc1 GM19322 Alox5ap Ppp1r3b
Myo1h Npas2 Sh2d2a Omd Apoc3 Slfn2 Npr3 Hpx H4c2 Gchfr Pirb Cdh18 Zfp541 Atrnl1 Krt15 9530053H05Rik Pla1a Edn1 Cldn22 Aqp9 Mmp8 Odf4 Sdf2l1 Cd5l Ccr1
Tinag 8030448K23Rik Fam111a Emilin2 Gbp4 Ahsa2 Hspa4l H3c14 Gsta3 Defa31 Acod1 H2-Q10 Bpifa1 Tdp2 Aldh3a1 Pmaip1 Rasl11a Stip1 Ttr Mettl21e Banp LOC100504854 Apoa2 GM9817 Vsir
Stfa2l1 Manf Mrgpra2a Clec5a Amy1 Itih2 D030002E05Rik Oas3 Gc D6Ertd90e Rdh12 Fgg C5ar1 Dlx6os2 Itgbl1 E530011L22Rik Gm10401 Il1r2 Gpr15 Tsks Hsph1 9530020O07Rik Serpina1a Tlr13 C9
Scrg1 LOC100048884 Fam217b Edn2 Ceacam10 Wdr87 Hk3 A130001G05Rik Rnf125 Slfn3 Uap1 Mcemp1 Cyp26b1 Dck Clec4d Hspa1a H2bc23 LOC432459 Evi2b LOC100505062 Myl2 Lonrf3 Gvin1 Orm1 Mefv
Tnfsf14 Ch25h Cd33 Adm Mup7 Pilrb1 S100a9 Gm19696 Cd300lb Slc40a1 Klf3 Serpina3k IL1F9 Eno1 Hoxb5os Cd177 Cd300lf 4930486L24Rik Asprv1 AI661384 A330049N07Rik Map3k8 Fgd5 Cxcr3 Sfn
Jakmip3 Csprs AU014972 Cebpd Sell Tes3-ps Rnf126 Pstpip1 Pla2g7 Klra17 Akr1c18 Abcc3 4921509J17Rik Serinc4 Timp4 Fgb GM19586 Abhd16b Mmp9 Sgo2a Serpinc1 Saa2 Depp1 Fgf6 Wfdc12
Fcgr3 Msmb Ramp3 P4ha1 AW552889 Mst1 Akr1c6 Csf3r Tmem102 Bpifb1 Stk17b Trem3 Apoa1 Ncf2 Pitpnm2os1 Hspa1b LOC100504128 Hcar2 Mup2 Hpgd Ada A930016O22Rik Dnaja1 Saa1 GM19831
Slc16a6 4933440J02Rik Gm12264 Fam107a Ltf GM2485 Comp Itgam 1700010B08Rik Snx22 BC089597 Nfil3 4930588J15Rik Ambp Msc Trim30b Mirt1 P4ha2

Down-regulated or lower (332):
1700012B09Rik, 2310022B05Rik, 2310040G07Rik, 2410022M11Rik, 2610306M01Rik, 2610307P16Rik, 2900001G08Rik, Grp, 6820431F20Rik, 9030407P20Rik, 9630010G10Rik, Ace, Acox2, Acta1, Actg2, Actn1, Actn3, Adipoq, Adsl, Akr1b8, Alas2, Aldh1a2, Als2cl, Amz1, Ano8,
Anpep, Anxa11, Aoc1, Ap2a1, Apeh, Apol11b, Apold1, Areg, Por, Arhgap10, Arpin, Atic, Atp2a1, B3gnt7, B3gnt9, Bcam, Bmp6, Btla, C1qa, C1qtnf2, C1qtnf7, Calcb, Casq1, Ccdc9, Ccl22,
Ccn1, Ccn2, Cd19, Cd27, Cd5, Cd74, Cd79a, Cd8b1, Cd99, Cda, Cdc42ep1, Cdh5, Cep250, Cers4, Ces2g, Cfap144, Cfap20, Cidea, Cidec, Cimip5, Cirbp, Cited2, Clic3, Cmtm8, Col13a1,
Col17a1, Col6a1, Comt, Cox4i2, Cpm, Cpt1c, Crip1, Ctf1, Ctxn1, Cx3cr1, Cxcl14, Cybb, Dapl1, Dbp, Dcxr, Dhcr7, Diaph3, Dmkn, Dph6, Dtx3, Dusp23, Dynlrb2, Egfl6, Egr1, Eif4ebp2,
Elovl1, Emcn, Eno2, Hlf, Etv5, Fam220a, Fdx2, Fgf18, Flot2, Flt3l, Flt4, Fosb, Fstl3, Fus, Fxyd1, G0s2, Gdnf, Glp1r, Gm11772, Gm19313, Gnai2, Gprc5a, Gstm5, Gtf3c3, Gucy1a1,
H2-DMa, H2ac19, Haghl, Hamp, Haus4, Hbegf, Hdac11, Hdac7, Hmga1b, Hmgb3, Hnrnpdl, Hoxb8, Hscb, Hspb6, Idi1, Ift70b, Igfbp5, Igkv12-46, Igkv6-23, Igkv8-30, Iglc3, Irs2, Itfg2, Itgax, Bri3,
Josd2, Junos, Jup, Kcne4, Kctd13, Klf4, Large2, Lefty1, Leng8, Lgals3bp, LHFP, Liat1, Lipg, Lpar3, Lppos, Lrrn4, Lrp5, Lrrc74b, Ltbp4, Ly6g6e, Mab21l4, Magix, Man1b1, Mansc1, Maz,
Med12, Med16, Mettl24, Mical2, Mir100hg, Mir1199, Mir17hg, Mirlet7d, Misp3, Mmp14, Mmp2, Mrgprf, Mrpl27, Msln, Mtbp, Mxra8, Myadm, Mybpc2, Myh1, Myh2, Myl1, Mylpf, Myo18a, Myot, Ncdn,
Nckap5, Nectin2, Nfic, Nop58, Nr1d1, Nr1d2, Nr4a1, Oas1c, Olfml3, Olr1, P3h3, Pacs1, Pafah1b3, Pakap, Pamr1, Pcdh1, Pcdhga10, Pcgf1, Pcolce, Pcp4l1, Pdgfb, Pdk2, Pdk4, Pdlim2, Pigp,
Pih1d2, Platr22, Plekha6, Plekho2, Plvap, Pnkd, Pnpo, Porcn, Pou2af1, Ppp1r14a, Ppp2r3d, Prr12, Pvalb, Pycr1, Rab40c, Rapgef2, Rasgrp3, Raver1, Rbp1, Reep2, Rfc5, Rsph14, Rspo1, Rtl8a, Samd12,
Scaf1, Scn3b, Scnn1a, Septin1, Sf3a2, Sfrp2, Sh3rf2, Shfl, Slc22a3, Slc25a1, Slc25a23, Slc25a35, Slc26a4, Slc35e3, Slc50a1, Slc7a10, Slurp1, Smarca2, Smim5, Smim8, Snai1, Snhg4, Snhg6, Sod3, Sorcs2,
Sox13, Spry1, Sqle, Srp54b, Ssh3, St8sia2, Stap2, Suclg1, Susd2, Tamm41, Tbc1d2b, Tcap, Tecr, Tha1, Thbs3, Them6, Thra, Thy1, Tk1, Tle5, Tm4sf1, Tmem130, Tmem151a, Tmem175, Tmem184a,
Tmem59l, Tmem79, Tmod4, Tnfrsf12a, Tnnc2, Tnni2, Tnnt3, Tns2, Tomm6, Tppp3, Trdmt1, Trim10, Trim32, Trip6, Trpm4, Tubgcp2, Ubap2, Ubl7, Ucp1, Uggt2, Upk3b, Vamp2, Vcl, Vegfa, Vps52,
Wbp1, Wdr6, Wdr83os, Xlr3b, Zbtb16, Zfp395, Zfp580

Set: SODIUM ARSENITE 443495 mouse GSE11056 sample 3354
Study: GSE11056
